# GATA4 ABLATION S105 PHOSPHORYLATION SITE MOUSE GSE30314 CREEDSID GENE 837 DOWN

Organism: Mus musculus (genes given as human orthologs)
Source: ChEA3 benchmark signatures
Content: genes that go down after a single transcription factor is knocked out, knocked down or overexpressed (GEO study)

Genes (292):
CD33, TMEM184C, CLOCK, VSIG4, MPEG1, TLR8, ABCA1, MMP8, NMNAT1, MAN2A1, PHYHIP, BMAL1, SLC1A4, CUBN, PGF, PDGFD, PI15, CSF2RB, OGDHL, TLCD1, GRAMD1B, CD163, CCDC85A, CASP4, OSMR,
IL5, PLEKHO1, NT5E, RELT, ARPC5, EIF2AK2, PRKN, CSRP1, LRRC1, TCIRG1, MMUT, ALG12, MAFF, ACE2, RGS7, CLEC4D, UPP1, ALAS1, S100A8, OLFML2B, SELL, OAS2, GALNT7, CD38, HCN4,
SLC2A1, ISG20, GAL3ST2, CREB3L1, EGFR, IRF7, LYST, ADAMTS1, IFIT1, MMP3, SHISA4, TENT5C, SDF2L1, TFRC, ZDHHC2, GFPT2, C3, SLC5A3, B3GALT6, UNC119B, SNCA, SH3BP5, BIVM, ANKRD49, MAP3K6,
CIAPIN1, PHLDA3, GCK, TPPP3, SLC17A7, GPX3, KCNQ4, FGF18, INPP5J, ALPL, ZDHHC21, IFI44, SCP2, STC2, LCN2, SFRP1, FRZB, RNF144B, MIR223, LNX2, USP40, THEM6, MANEA, EFHD1, MGAT4A,
ALOX5, IFT46, LGR6, RET, AXL, RIGI, NPAS2, IL36G, MS4A4A, THUMPD3, STAT2, NCS1, VWA3A, PLVAP, RAB2B, CCR1, LYPD2, RNPEP, UTP18, PLA2G7, ENTPD4, UPRT, S100A9, PMEPA1, LY96,
SLC38A4, MLH1, LANCL1, PLD4, TWF1, HECW2, GPM6A, MR1, MNDA, GPR75, ALAS2, HSD17B7, CXCR2, RAB6B, GPR63, LRAT, RNF123, AHSG, SRPX, GPD1, FAH, GYPA, PPIP5K2, RHOJ, NIPAL3,
FETUB, MOCS1, EMB, C4A, SNAP91, TCTN3, MARCHF1, SLC4A1, FSTL4, UBE2L6, CENPQ, MAMLD1, SMARCD1, GDA, SAMD9L, MCM6, DIMT1, RFTN1, UPK3B, PKP4, FAM124B, ELMOD3, MGAT5, FPR1, PLXNA2,
NPPA, CYB5R3, SLC39A14, B3GLCT, RHOBTB2, PIGN, SLC22A3, C1QB, CLDN24, RFXANK, CSF3R, SEMA7A, SLC41A2, PDLIM3, KIF2A, LYNX1, COPS8, TRABD2B, CCL11, IGSF6, DDHD1, FKBP5, LGALS3BP, CBX7, ARHGEF19,
ZFAND2A, GRK3, SIKE1, CTSS, ZBTB16, EDN3, SLC25A37, IGKJ1, CYRIA, DDR1, C4B, RASSF2, APOD, TTC38, DIRAS2, ELL2, TRIM13, PTN, ERRFI1, CACNA1S, B3GALT2, SDC2, CYP1A1, PRAF2, CAPZA1,
FGF6, SIGLEC1, RNFT1, OCEL1, CEACAM1, TMPRSS13, CDKN1A, COL6A3, PNPT1, KCNA5, KCNMB1, FABP7, ADRA1A, ADGRD1, IL1R2, GABRA1, CD24, SH3PXD2B, CXCL13, NETO2, PTK2B, ULK3, PTGDS, BMPR1A, PPP1R11,
NEDD9, SCD5, SUN3, SLC31A2, PPP2R5D, ATP2B4, USP1, PPARA, LGI3, DCT, VAMP7, MIR27B, RTN4RL1, CD55, TMCO2, ST8SIA4, LILRB1, GBP6, TLR7, ADAMTS9, ADGRG1, FGF11, TMEM260, PURG, CCNJL,
SEMA5A, PRSS55, MANF, CD300LD, PI16, URB2, ARL8A, GTPBP8, PRXL2A, SLC15A2, STC1, KLHDC8A, ADAP2, MIR143, STXBP4, ST3GAL3, BCL6
